Vandetanib_MIA PaCa-2
Homo sapiens, Harmonizome dataset Tahoe Therapeutics Tahoe 100M Perturbation Atlas

Vandetanib perturbation in MIA PaCa-2 cell line (Tahoe Therapeutics)

Set type: drug perturbation
Association: gene-drug perturbation associations by differential expression of gene following drug perturbation
Measurement: gene expression by RNA-seq

Increased expression (100):
- ERRFI1 (ERBB receptor feedback inhibitor 1)
- NFAT5 (nuclear factor of activated T cells 5)
- RAI1 (retinoic acid induced 1)
- NPM1 (nucleophosmin 1)
- GPRC5A (G protein-coupled receptor class C group 5 member A)
- CANX (calnexin)
- GAPDH (glyceraldehyde-3-phosphate dehydrogenase)
- PTMA (prothymosin alpha)
- PGK1 (phosphoglycerate kinase 1)
- GBE1 (1,4-alpha-glucan branching enzyme 1)
- HSP90AB1 (heat shock protein 90 alpha family class B member 1)
- VIM (vimentin)
- TMSB4X (thymosin beta 4 X-linked)
- SCD (stearoyl-CoA desaturase)
- DST (dystonin)
- DLG1 (discs large MAGUK scaffold protein 1)
- RASSF8 (Ras association domain family member 8)
- TSC22D1 (TSC22 domain family member 1)
- IMMP2L (inner mitochondrial membrane peptidase subunit 2)
- TP63 (tumor protein p63)
- SLC38A2 (solute carrier family 38 member 2)
- HSP90B1 (heat shock protein 90 beta family member 1)
- ESYT2 (extended synaptotagmin 2)
- TXNIP (thioredoxin interacting protein)
- BNIP3L (BCL2 interacting protein 3 like)
- TOP2A (DNA topoisomerase II alpha)
- PIAS2 (protein inhibitor of activated STAT 2)
- FNIP1 (folliculin interacting protein 1)
- P4HA1 (prolyl 4-hydroxylase subunit alpha 1)
- XPO1 (exportin 1)
- SLC4A7 (solute carrier family 4 member 7)
- CENPF (centromere protein F)
- AGAP1 (ArfGAP with GTPase domain, ankyrin repeat and PH domain 1)
- SMG1 (SMG1 nonsense mediated mRNA decay associated PI3K related kinase)
- YWHAE (tyrosine 3-monooxygenase/tryptophan 5-monooxygenase activation protein epsilon)
- ENO1 (enolase 1)
- IL1RAPL1 (interleukin 1 receptor accessory protein like 1)
- TNS3 (tensin 3)
- IGF2BP3 (insulin like growth factor 2 mRNA binding protein 3)
- DNAJC5 (DnaJ heat shock protein family (Hsp40) member C5)
- EIF2AK2 (eukaryotic translation initiation factor 2 alpha kinase 2)
- PABPC1 (poly(A) binding protein cytoplasmic 1)
- PTPN12 (protein tyrosine phosphatase non-receptor type 12)
- KDM2A (lysine demethylase 2A)
- HLA-B (major histocompatibility complex, class I, B)
- KPNB1 (karyopherin subunit beta 1)
- ZMYND8 (zinc finger MYND-type containing 8)
- CDK19 (cyclin dependent kinase 19)
- MINDY2 (MINDY lysine 48 deubiquitinase 2)
- GLG1 (golgi glycoprotein 1)
- YWHAQ (tyrosine 3-monooxygenase/tryptophan 5-monooxygenase activation protein theta)
- DARS1 (aspartyl-tRNA synthetase 1)
- HSPA9 (heat shock protein family A (Hsp70) member 9)
- USP9X (ubiquitin specific peptidase 9 X-linked)
- SPAG9 (sperm associated antigen 9)
- PLK2 (polo like kinase 2)
- SET (SET nuclear proto-oncogene)
- RERE (arginine-glutamic acid dipeptide repeats)
- PCBP2 (poly(rC) binding protein 2)
- HERC4 (HECT and RLD domain containing E3 ubiquitin protein ligase 4)
- YWHAG (tyrosine 3-monooxygenase/tryptophan 5-monooxygenase activation protein gamma)
- FMNL2 (formin like 2)
- KTN1 (kinectin 1)
- ATP13A3 (ATPase 13A3)
- APOLD1 (apolipoprotein L domain containing 1)
- ZNF148 (zinc finger protein 148)
- MLLT10 (MLLT10 histone lysine methyltransferase DOT1L cofactor)
- P4HB (prolyl 4-hydroxylase subunit beta)
- YEATS2 (YEATS domain containing 2)
- MBNL2 (muscleblind like splicing regulator 2)
- MATR3 (matrin 3)
- NUCKS1 (nuclear casein kinase and cyclin dependent kinase substrate 1)
- MACF1 (microtubule actin crosslinking factor 1)
- SDK1 (sidekick cell adhesion molecule 1)
- MIB1 (MIB E3 ubiquitin protein ligase 1)
- TFDP2 (transcription factor Dp-2)
- APP (amyloid beta precursor protein)
- SRPK2 (SRSF protein kinase 2)
- ARRDC3 (arrestin domain containing 3)
- ADAM10 (ADAM metallopeptidase domain 10)
- USP34 (ubiquitin specific peptidase 34)
- YWHAZ (tyrosine 3-monooxygenase/tryptophan 5-monooxygenase activation protein zeta)
- SF3B1 (splicing factor 3b subunit 1)
- SPIRE1 (spire type actin nucleation factor 1)
- CSMD3 (CUB and Sushi multiple domains 3)
- CKAP5 (cytoskeleton associated protein 5)
- SLK (STE20 like kinase)
- IQGAP1 (IQ motif containing GTPase activating protein 1)
- CALR (calreticulin)
- ARHGAP5 (Rho GTPase activating protein 5)
- BIRC3 (baculoviral IAP repeat containing 3)
- CADM2 (cell adhesion molecule 2)
- PLIN2 (perilipin 2)
- ATXN2 (ataxin 2)
- DYNC1H1 (dynein cytoplasmic 1 heavy chain 1)
- PKN2 (protein kinase N2)
- ASH1L (ASH1 like histone lysine methyltransferase)
- PDE10A (phosphodiesterase 10A)
- OGA (O-GlcNAcase)
- KHDRBS1 (KH RNA binding domain containing, signal transduction associated 1)

Decreased expression (100):
- MT2A (metallothionein 2A)
- TMSB10 (thymosin beta 10)
- HSPA5 (heat shock protein family A (Hsp70) member 5)
- FTL (ferritin light chain)
- RPL35A (ribosomal protein L35a)
- EGR1 (early growth response 1)
- RPL23 (ribosomal protein L23)
- SERPINB9 (serpin family B member 9)
- EMP1 (epithelial membrane protein 1)
- BRD2 (bromodomain containing 2)
- YBX3 (Y-box binding protein 3)
- RPS6 (ribosomal protein S6)
- POLR2A (RNA polymerase II subunit A)
- TOP1 (DNA topoisomerase I)
- RPLP1 (ribosomal protein lateral stalk subunit P1)
- SPRY4 (sprouty RTK signaling antagonist 4)
- TFPI (tissue factor pathway inhibitor)
- TNFRSF10D (TNF receptor superfamily member 10d)
- ACTG1 (actin gamma 1)
- LOC112694756 (uncharaterized LOC112694756)
- RPL17-C18orf32 (RPL17-C18orf32 readthrough)
- SMURF2 (SMAD specific E3 ubiquitin protein ligase 2)
- RPS2 (ribosomal protein S2)
- MAP1LC3B (microtubule associated protein 1 light chain 3 beta)
- SLC20A1 (solute carrier family 20 member 1)
- HMGB1 (high mobility group box 1)
- ZBTB38 (zinc finger and BTB domain containing 38)
- RAB7A (RAB7A, member RAS oncogene family)
- DDX5 (DEAD-box helicase 5)
- SGMS2 (sphingomyelin synthase 2)
- EIF4A1 (eukaryotic translation initiation factor 4A1)
- ASAP1 (ArfGAP with SH3 domain, ankyrin repeat and PH domain 1)
- TM4SF1 (transmembrane 4 L six family member 1)
- RPL5 (ribosomal protein L5)
- ERCC1 (ERCC excision repair 1, endonuclease non-catalytic subunit)
- PLSCR1 (phospholipid scramblase 1)
- CFLAR (CASP8 and FADD like apoptosis regulator)
- SEC61G (SEC61 translocon subunit gamma)
- YBX1 (Y-box binding protein 1)
- HELZ2 (helicase with zinc finger 2)
- RPS8 (ribosomal protein S8)
- GNAS (GNAS complex locus)
- SHC1 (SHC adaptor protein 1)
- DNTTIP1 (deoxynucleotidyltransferase terminal interacting protein 1)
- CREB5 (cAMP responsive element binding protein 5)
- FUS (FUS DNA/RNA binding protein)
- SAMD4A (sterile alpha motif domain containing 4A)
- IARS1 (isoleucyl-tRNA synthetase 1)
- SPRED2 (sprouty related EVH1 domain containing 2)
- ITGB1 (integrin subunit beta 1)
- RPL13A (ribosomal protein L13a)
- PSD3 (pleckstrin and Sec7 domain containing 3)
- RPL34 (ribosomal protein L34)
- SKP1 (S-phase kinase associated protein 1)
- TFRC (transferrin receptor)
- RBM25 (RNA binding motif protein 25)
- LOC102724023 (glutamine amidotransferase class 1 domain containing 3B)
- RPL18 (ribosomal protein L18)
- AGPAT3 (1-acylglycerol-3-phosphate O-acyltransferase 3)
- HNRNPL (heterogeneous nuclear ribonucleoprotein L)
- PPP1R10 (protein phosphatase 1 regulatory subunit 10)
- H1-0 (H1.0 linker histone)
- ERCC6L2 (ERCC excision repair 6 like 2)
- GCLM (glutamate-cysteine ligase modifier subunit)
- SMAD3 (SMAD family member 3)
- MT1X (metallothionein 1X)
- RPS19 (ribosomal protein S19)
- TSC22D2 (TSC22 domain family member 2)
- RPL36 (ribosomal protein L36)
- ZNFX1 (zinc finger NFX1-type containing 1)
- MT1E (metallothionein 1E)
- PSME4 (proteasome activator subunit 4)
- PSMA7 (proteasome 20S subunit alpha 7)
- OSMR (oncostatin M receptor)
- NPAS2 (neuronal PAS domain protein 2)
- BCAR3 (BCAR3 adaptor protein, NSP family member)
- TJP1 (tight junction protein 1)
- CAVIN1 (caveolae associated protein 1)
- RUNX1 (RUNX family transcription factor 1)
- RPL7 (ribosomal protein L7)
- ATP5F1B (ATP synthase F1 subunit beta)
- CRIM1 (cysteine rich transmembrane BMP regulator 1)
- S100A10 (S100 calcium binding protein A10)
- EIF5B (eukaryotic translation initiation factor 5B)
- MBD5 (methyl-CpG binding domain protein 5)
- LUC7L3 (LUC7 like 3 pre-mRNA splicing factor)
- RPL6 (ribosomal protein L6)
- AHNAK2 (AHNAK nucleoprotein 2)
- RIGI (RNA sensor RIG-I)
- QKI (QKI, KH domain containing RNA binding)
- RPLP2 (ribosomal protein lateral stalk subunit P2)
- S100A9 (S100 calcium binding protein A9)
- KDM5B (lysine demethylase 5B)
- ATXN2L (ataxin 2 like)
- CAPN2 (calpain 2)
- SVIL (supervillin)
- RPS20 (ribosomal protein S20)
- BLZF1 (basic leucine zipper nuclear factor 1)
- CDCP1 (CUB domain containing protein 1)
- THSD4 (thrombospondin type 1 domain containing 4)
